# CRCGN014_HEPG2_24H:F15

Organism: Homo sapiens
Source: Harmonizome dataset Carcinogenome Chemical Perturbation Carcinogenicity Signatures
Set type: small molecule perturbation
Association: gene-small molecule perturbation associations by differential expression of gene following small molecule perturbation
Measurement: gene expression by L1000 assay

c.i. acid red 114 40.2 um perturbation at 24 h in HEPG2 (Carcinogenome)

Increased expression (30):
- ALDOC (aldolase, fructose-bisphosphate C)
- IKBKE (inhibitor of nuclear factor kappa B kinase subunit epsilon)
- CDC45 (cell division cycle 45)
- RRS1 (regulator of ribosome synthesis 1)
- NOTCH1 (notch receptor 1)
- DFFA (DNA fragmentation factor subunit alpha)
- CIAO3 (cytosolic iron-sulfur assembly component 3)
- RPL39L (ribosomal protein L39 like)
- CYCS (cytochrome c, somatic)
- NOSIP (nitric oxide synthase interacting protein)
- ABCC5 (ATP binding cassette subfamily C member 5)
- DYNLT3 (dynein light chain Tctex-type 3)
- STAP2 (signal transducing adaptor family member 2)
- PFKL (phosphofructokinase, liver type)
- IKZF1 (IKAROS family zinc finger 1)
- PPARG (peroxisome proliferator activated receptor gamma)
- USP6NL (USP6 N-terminal like)
- NR3C1 (nuclear receptor subfamily 3 group C member 1)
- NUDT9 (nudix hydrolase 9)
- DDIT4 (DNA damage inducible transcript 4)
- NSDHL (NAD(P) dependent 3-beta-hydroxysteroid dehydrogenase NSDHL)
- HMGCR (3-hydroxy-3-methylglutaryl-CoA reductase)
- TRIB3 (tribbles pseudokinase 3)
- AXIN1 (axin 1)
- ANO1 (anoctamin 1)
- CCL2 (C-C motif chemokine ligand 2)
- MTERF3 (mitochondrial transcription termination factor 3)
- LPAR2 (lysophosphatidic acid receptor 2)
- P4HA2 (prolyl 4-hydroxylase subunit alpha 2)
- TCTN1 (tectonic family member 1)

Decreased expression (19):
CCNB2, SLC7A5, RPS4Y1, ZNF586, TLR4, CDC20, CDKN1B, ST6GALNAC2, CD320, PCNA, HERPUD1, PLEKHJ1, TSPAN4, OXA1L, ARID5B, CASP7, SPAG4, CDC25B, FASTKD5
